# Functions Noncoding Rnas Helper GSE66261 1

Organism: Homo sapiens
Source: Enrichr library RNAseq Automatic GEO Signatures Human
Set type: genes differentially expressed between conditions of a GEO RNA-seq study

Up-regulated or higher (250):
ABCD2, ABCG1, AC005154.7, AC125232.1, AC241585.1, AC245100.1, ACAD11, ACKR3, ACP6, ADA2, ADCY10P1, ADCY4, ADGRL1, ADHFE1, AFF2, AGO4, AGPAT4, AK1, ALDOC, AMIGO1, ANKRA2, AP000304.12, APPL2, ARL11, ARPC4-TTLL3,
B3GALT4, BEND3P3, BMF, BTG1, BTN2A3P, BTN3A1, BTN3A2, BTN3A3, C12orf42, C16orf54, C2CD2, C5, CACNA1I, CACNB3, CALCOCO1, CAPN12, CAPN3, CAPS, CARF, CARINH, CASTOR3P, CBX3P2, CBX7, CCDC146, CCDC39,
CCDC88C, CCNG2, CD101, CD46, CD84, CDHR2, CEP68, CH17-385C13.2, CHI3L2, CICP14, CILK1, CLK1, COLQ, CREBRF, CTB-133G6.1, CTC1, CTD-2207O23.3, CUX1, DBP, DGCR6, DIP2A, DNAH1, DNAJB13, DNASE1, DNHD1,
DPEP2, DTX2P1, EPB41, EVI2A, EVL, EZH1, FAM231D, FAM8A1, FCGBP, FGD3, FOXO3, FRG1HP, FYB1, GNG4, GOLGA2P5, GRAPL, GSTM2, HBP1, HDAC5, HERC2P2, HERC2P3, HERPUD2, HSD17B11, HSD17B7P2, IL16,
IL24, INPP5F, IRAG2, ITPKB, KIZ, KLHL24, KLHL36, KLRC4, KLRC4-KLRK1, LBH, LMBR1L, LRATD2, LRP5L, LY9, MANBA, MARCHF8, MBTD1, MEAK7, MR1, MTERF4, MTHFR, MYCBPAP, MYLIP, MYOM1, N4BP2L1,
NBPF12, NBR1, NELL2, NHLRC3, NIPAL3, NLRC3, NLRC5, NLRP1, NT5M, NTNG2, NUCB2, OFD1, OGT, OR10G2, PAN2, PARP15, PBXIP1, PCMTD1, PCMTD2, PDCD1LG2, PDCD4, PFKFB2, PLA2G6, PLCH2, PLEKHM1P1,
PNISR, PNRC1, PPM1L, PTGR3, RAB11FIP4, RAB37, RALGPS2, RBL2, RHOH, RNF103, RNF122, RNPC3, RP1-283E3.4, RP11-219A15.1, RP11-262H14.5, RP11-488L18.4, RP11-632K20.6, RP11-693N9.2, RP11-763B22.3, RPL32P29, RPL32P3, RPS4XP16, RSRP1, S100PBP, SCML4,
SERINC5, SESN3, SIRPB1, SLC12A6, SLC26A1, SLC43A1, SLC46A3, SLC7A3, SMIM10L2A, SMIM14, SORL1, SPNS3, ST6GALNAC6, STAG3L1, STARD5, STX16-NPEPL1, SYNE1, SYNRG, TC2N, TCP11L2, TEP1, THTPA, TLE4, TMEM140, TNIK,
TP53INP1, TRAF5, TRANK1, TRAV8-3, TRBJ1-2, TRBJ1-3, TRBJ1-5, TRBJ1-6, TRBJ2-7, TRGV3, TRGV4, TRIM73, TSC22D3, TSPAN31, TTC13, TXNIP, UBE2H, UBL3, USP32P1, VIPR1, VMAC, VNN2, VSIG1, XXBAC-BPG181B23.6, XYLT1,
YPEL1, YPEL5, ZBTB18, ZFP3, ZKSCAN4, ZMAT3, ZNF181, ZNF204P, ZNF211, ZNF224, ZNF266, ZNF277, ZNF345, ZNF514, ZNF540, ZNF548, ZNF558, ZNF585A, ZNF615, ZNF75D, ZNF785, ZNF83, ZNF831, ZNF862, ZNRF2

Down-regulated or lower (250):
ABCF2, ACAT1, AHSA1, AIMP2, AK6, AL022067.1, ALDH1B1, AMD1, AVEN, BAG2, BCCIP, BMS1, BRI3BP, BRIX1, BZW1, C17orf58, C1QBP, CACYBP, CALU, CANX, CAPRIN1, CCDC47, CCDC59, CCT2, CCT3,
CCT4, CCT5, CCT6A, CCT7, CDC123, CDC25A, CEP15, CHAC2, CHAF1B, CHCHD3, CHEK1, COPRS, CREM, CSE1L, CTNNAL1, CTPS1, CUL2, CYCS, CYP1B1, DARS2, DCAF13, DDX1, DDX18, DDX21, DDX31,
DDX55, DHX9, DKC1, DLAT, DNAJA1, DNAJC2, DNTTIP2, DUSP4, EARS2, EBNA1BP2, ECHDC1, EEF1E1, EIF1AX, EIF2B3, EIF2S1, EIF3B, EIF4G1, EIF5, ELOC, EMG1, ENO1, ESF1, ETF1, EXOSC2, FABP5P7,
FARSB, FASTKD2, FKBP4, GDI2, GFM1, GINS2, GINS3, GINS4, GNL2, GNL3, GNPNAT1, GPATCH4, GRPEL1, GTPBP4, HACD3, HAT1, HAUS2, HSP90AA1, HSP90AB1, HSP90B1, HSPA4, HSPA8, HSPA9, HSPD1, HSPE1,
HSPH1, IDH3A, IPO4, IPO5, IRF4, KNOP1, KPNB1, LARS2, LDHA, LETM1, LRRC59, LYAR, MAGOHB, MCM4, MCUR1, METTL1, METTL16, MIMS1, MIX23, MPHOSPH10, MRPL3, MRPS23, MRPS35, MRTO4, MSH2,
MTHFD1L, NAA15, NDC1, NIFK, NLN, NME1, NOC3L, NOL10, NOL11, NOLC1, NOM1, NOMO1, NOP16, NOP58, NPM1, NQO1, NUDCD1, NUFIP1, NUP35, ODC1, OGFOD1, ORC1, PAICS, PDCD11, PDIA4,
PDIA5, PDIA6, PDSS1, PER2, PES1, PEX3, PGAM5, PIGW, PINX1, PMM2, PNO1, PNPT1, POLR1A, POLR1B, POLR1G, POLR3G, POP1, PPIH, PRDX4, PRMT5, PRPF4, PSMD1, PSMD12, PSMD14, PTGFRN,
PTRH2, PTS, PUM3, PUS7, RAD51C, RAD54B, RARS1, RBFOX2, RBM19, RBM3, RCL1, RFC2, RNASEH1, RNF34, RPF2, RPL7L1, RPP30, RPP40, RRP12, RRP15, SDAD1, SEH1L, SF3A3, SF3B3, SKA1,
SLC16A1, SLC25A32, SLIRP, SMN2, SMS, SNRNP40, SRP54, SRPRB, SSBP1, STIP1, STS, SUPT16H, SYNCRIP, TCP1, TFAM, TFRC, TIMM21, TIMM23, TIPIN, TOE1, TOMM22, TOMM40, TOMM5, TRIP13, TRMT6,
TRUB2, TSR1, TTC27, TTC4, TTI1, TXLNG, TYW3, UBE3C, UCHL5, UHRF1, UMPS, URB1, URB2, UTP11, UTP14A, UTP20, UTP25, UTP6, VDAC1, WDR12, WDR3, WDR43, YWHAG, ZPR1, ZW10

Study: GSE66261
